Organism: Mus musculus
Source: BioGRID ORCS
Library: mTKO (mouseTKO) (CRISPRn, knockout, Cas9)
Format: Pool, positive and negative selection
Genes scored: 18625
Analysis: DrugZ
Hit criterion: Score.2 (FDR) < 0.05
Study: Lawson KA (2020), PMID 32968282

Hits (167):
- Mapk1: Z-score -9.56
- Taf6l: Z-score -6.73
- Med23: Z-score -5.71
- Med15: Z-score -4.94
- Med24: Z-score -4.46
- Cflar: Z-score -4.44
- Ppp1ca: Z-score -4.39
- Pdcd10: Z-score -4.35
- Etv6: Z-score -4.3
- Supt20: Z-score -4.17
- Tnfaip3: Z-score -4.16
- Atad1: Z-score -4.04
- Nifk: Z-score 3.34
- Cdt1: Z-score 3.35
- Efr3b: Z-score 3.35
- Rxrb (retinoid X receptor beta): Z-score 3.35
- Coil: Z-score 3.35
- Amacr (alpha-methylacyl-CoA racemase): Z-score 3.37
- Tcf23: Z-score 3.37
- Unc13c: Z-score 3.38
- Trib2: Z-score 3.39
- Arsk (arylsulfatase K): Z-score 3.39
- Tcp11: Z-score 3.39
- Gm21886: Z-score 3.39
- Aff1: Z-score 3.39
- Arhgap22: Z-score 3.39
- Mtf1: Z-score 3.39
- Denr: Z-score 3.4
- Pop1: Z-score 3.4
- Pygl: Z-score 3.4
- Coch: Z-score 3.41
- Thbs4 (thrombospondin 4): Z-score 3.42
- E2f6: Z-score 3.42
- Eif4g2: Z-score 3.42
- Srsf5: Z-score 3.42
- Cuedc2: Z-score 3.44
- Cox6c: Z-score 3.44
- Kdelr2: Z-score 3.45
- Eif4e: Z-score 3.47
- Dhx16: Z-score 3.47
- Or8c11: Z-score 3.48
- Kidins220: Z-score 3.5
- Dnajb13: Z-score 3.51
- Naa35: Z-score 3.51
- Nxt2: Z-score 3.51
- Aadacl3: Z-score 3.52
- Rab40c: Z-score 3.52
- Adgre4: Z-score 3.52
- Trip10: Z-score 3.53
- Muc15: Z-score 3.53
- Tsen34: Z-score 3.53
- Negr1: Z-score 3.54
- Mrpl19: Z-score 3.54
- Mea1: Z-score 3.54
- Sertad1: Z-score 3.54
- Mfsd12: Z-score 3.55
- Hcfc2: Z-score 3.55
- Fas: Z-score 3.55
- Recql4: Z-score 3.56
- Msrb1 (methionine sulfoxide reductase B1): Z-score 3.56
- Tmed2: Z-score 3.56
- Pid1: Z-score 3.56
- Ca1: Z-score 3.57
- Taf4: Z-score 3.57
- Dusp28: Z-score 3.57
- Cul3: Z-score 3.59
- Folr2 (folate receptor beta): Z-score 3.61
- Zfp148: Z-score 3.63
- Ctxn3: Z-score 3.63
- Ranbp2: Z-score 3.63
- Cntnap1: Z-score 3.65
- Btbd6: Z-score 3.66
- Ap1g1: Z-score 3.66
- Sel1l: Z-score 3.66
- Defb4: Z-score 3.67
- Gpr160: Z-score 3.69
- Cryaa: Z-score 3.69
- Dock4: Z-score 3.7
- Gcat (glycine C-acetyltransferase (2-amino-3-ketobutyrate-coenzyme A ligase)): Z-score 3.72
- Zik1: Z-score 3.72
- Phf14: Z-score 3.73
- Zcchc14: Z-score 3.75
- Slc22a16: Z-score 3.76
- Gulo (gulonolactone (L-) oxidase): Z-score 3.76
- Kat7: Z-score 3.77
- 1700010I14Rik: Z-score 3.79
- Pkdrej: Z-score 3.8
- Vegfa: Z-score 3.82
- E2f8: Z-score 3.83
- Tep1: Z-score 3.83
- Ints4: Z-score 3.84
- Pkp2 (plakophilin 2): Z-score 3.86
- Sf3b4: Z-score 3.88
- Or6c74: Z-score 3.89
- Upb1: Z-score 3.9
- 9430038I01Rik: Z-score 3.91
- Mlh3: Z-score 3.92
- Runx2: Z-score 3.92
- Ubr7: Z-score 3.98
- Hdgfl2: Z-score 3.99
- Ifnar1: Z-score 3.99
- Dock2: Z-score 4.01
- Stradb: Z-score 4.02
- Nxt1: Z-score 4.03
- Ttl: Z-score 4.08
- Stat2: Z-score 4.11
- Tmprss11f (transmembrane protease, serine 11f): Z-score 4.13
- Naa30: Z-score 4.15
- Rsad2: Z-score 4.15
- Apob: Z-score 4.17
- Rdh14: Z-score 4.2
- Spink10 (serine peptidase inhibitor, Kazal type 10): Z-score 4.2
- Ptprs: Z-score 4.22
- Hyal5: Z-score 4.23
- Aass: Z-score 4.25
- Abhd16a: Z-score 4.26
- Smtnl1: Z-score 4.3
- Eif3h: Z-score 4.31
- Eml1: Z-score 4.34
- Rnmt: Z-score 4.38
- Vmn1r68: Z-score 4.39
- Pdia3: Z-score 4.42
- Pcdhga12: Z-score 4.43
- H2-K1: Z-score 4.44
- Calr: Z-score 4.51
- Meaf6 (MYST/Esa1-associated factor 6): Z-score 4.53
- Gm15821: Z-score 4.56
- Asxl2: Z-score 4.58
- Slc25a24: Z-score 4.58
- Pcdhgb1: Z-score 4.66
- Prpf19 (pre-mRNA processing factor 19): Z-score 4.68
- Ces1d: Z-score 4.72
- Mogs: Z-score 4.72
- Ppp1r7: Z-score 4.76
- Pdap1 (PDGFA associated protein 1): Z-score 4.76
- Cxxc1: Z-score 4.78
- Irf9: Z-score 4.8
- Ndc1: Z-score 4.86
- Ifnar2: Z-score 4.89
- 9030612E09Rik: Z-score 4.91
- Vrk1: Z-score 4.94
- Rapgef4: Z-score 4.95
- Mllt1: Z-score 5.01
- Or55b4: Z-score 5.07
- Nampt: Z-score 5.13
- Nid1: Z-score 5.16
- Cramp1: Z-score 5.21
- Kat6a: Z-score 5.28
- Ttc32: Z-score 5.66
- Mllt10: Z-score 5.83
- Brpf1 (bromodomain and PHD finger containing, 1): Z-score 6.16
- Ube2g2: Z-score 6.38
- Irf1: Z-score 6.86
- Erp44: Z-score 8.75
- Erap1: Z-score 12.5
- Men1: Z-score 13
- B2m: Z-score 13.3
- Kmt2a: Z-score 14.2
- Tapbp (TAP binding protein): Z-score 15
- Tap1: Z-score 16.9
- Tap2 (transporter 2, ATP-binding cassette, sub-family B (MDR/TAP)): Z-score 17.3
- Dot1l: Z-score 17.4
- Jak2: Z-score 20.1
- Ifngr2: Z-score 21.1
- Ifngr1: Z-score 21.4
- Stat1: Z-score 21.5
- Jak1: Z-score 22.2

Screen: Increased or decreased cancer cell sensitivity to activated cytotoxic T lymphocytes in 4T1, cytotoxic T lymphocytes (CTLs)
Genes with a positive z-score confer resistance to cytotoxic T lymphocytes upon KO. Genes with a negative score confer sensitivity to cytotoxic T lymphocytes upon KO.
Cells: 4T1 (Breast Adenocarcinoma Cell Line)
Setup: T cell exposure, 25 Days, cytotoxic T lymphocytes (CTLs)
Phenotype: cell proliferation
